Focused pathway array qpcr expressed, PMC6534361 (Table1)
Homo sapiens, Enrichr library Table Mining of CRISPR Studies

Study: PMC6534361
Set type: hits from tables of published CRISPR screens

Genes (17):
- ABCC1 (ATP binding cassette subfamily C member 1 (ABCC1 blood group))
- BCL2L1 (BCL2 like 1)
- CCND1 (cyclin D1)
- CYP1A2 (cytochrome P450 family 1 subfamily A member 2)
- CYP2B6 (cytochrome P450 family 2 subfamily B member 6)
- CYP2C8 (cytochrome P450 family 2 subfamily C member 8)
- CYP3A4 (cytochrome P450 family 3 subfamily A member 4)
- CYP3A5 (cytochrome P450 family 3 subfamily A member 5)
- ELK1 (ETS transcription factor ELK1)
- ERBB2 (erb-b2 receptor tyrosine kinase 2)
- GAPDH (glyceraldehyde-3-phosphate dehydrogenase)
- NFKB2 (nuclear factor kappa B subunit 2)
- NFKBIB (NFKB inhibitor beta)
- PPARD (peroxisome proliferator activated receptor delta)
- RARA (retinoic acid receptor alpha)
- RARG (retinoic acid receptor gamma)
- RELB (RELB proto-oncogene, NF-kB subunit)
